# CPC018 ASC 24H-doxorubicin-10.0

Organism: Homo sapiens
Source: Enrichr library LINCS L1000 Chem Pert
Set type: genes differentially expressed after treatment with a drug or compound
Resource: https://clue.io/

Up-regulated or higher (113):
- TP53AIP1 (tumor protein p53 regulated apoptosis inducing protein 1)
- WDR59 (WD repeat domain 59)
- TM4SF1 (transmembrane 4 L six family member 1)
- MIS18A (MIS18 kinetochore protein A)
- ADCK2 (aarF domain containing kinase 2)
- LILRB3 (leukocyte immunoglobulin like receptor B3)
- HNRNPA3 (heterogeneous nuclear ribonucleoprotein A3)
- RAB3GAP2 (RAB3 GTPase activating non-catalytic protein subunit 2)
- DEPTOR (DEP domain containing MTOR interacting protein)
- SEC63 (SEC63 protein translocation regulator)
- GYG2 (glycogenin 2)
- KRT5 (keratin 5)
- NPY (neuropeptide Y)
- ITGB5 (integrin subunit beta 5)
- PUS7L (pseudouridine synthase 7 like)
- ZNF84 (zinc finger protein 84)
- ICAM2 (intercellular adhesion molecule 2)
- LPCAT4 (lysophosphatidylcholine acyltransferase 4)
- JUN (Jun proto-oncogene, AP-1 transcription factor subunit)
- NOS2 (nitric oxide synthase 2)
- P2RY14 (purinergic receptor P2Y14)
- NPHS1 (NPHS1 adhesion molecule, nephrin)
- SPICE1 (spindle and centriole associated protein 1)
- AKT1 (AKT serine/threonine kinase 1)
- QKI (QKI, KH domain containing RNA binding)
- ZNHIT1 (zinc finger HIT-type containing 1)
- PPIA (peptidylprolyl isomerase A)
- DICER1 (dicer 1, ribonuclease III)
- RETSAT (retinol saturase)
- APOOL (apolipoprotein O like)
- ARHGDIA (Rho GDP dissociation inhibitor alpha)
- RFNG (RFNG O-fucosylpeptide 3-beta-N-acetylglucosaminyltransferase)
- NBR1 (NBR1 autophagy cargo receptor)
- DECR2 (2,4-dienoyl-CoA reductase 2)
- RAB14 (RAB14, member RAS oncogene family)
- PTPRC (protein tyrosine phosphatase receptor type C)
- LDB3 (LIM domain binding 3)
- TMT1A (thiol methyltransferase 1A)
- CEP72 (centrosomal protein 72)
- PLEKHH3 (pleckstrin homology, MyTH4 and FERM domain containing H3)
- ZSCAN12 (zinc finger and SCAN domain containing 12)
- CDKN2D (cyclin dependent kinase inhibitor 2D)
- RNF19B (ring finger protein 19B)
- ST8SIA3 (ST8 alpha-N-acetyl-neuraminide alpha-2,8-sialyltransferase 3)
- RREB1 (ras responsive element binding protein 1)
- OGFRL1 (opioid growth factor receptor like 1)
- BCL2 (BCL2 apoptosis regulator)
- KRT19P2 (keratin 19 pseudogene 2)
- ANGPT2 (angiopoietin 2)
- ASAP2 (ArfGAP with SH3 domain, ankyrin repeat and PH domain 2)
- TG (thyroglobulin)
- OR7C1 (olfactory receptor family 7 subfamily C member 1)
- NOX4 (NADPH oxidase 4)
- GJD2 (gap junction protein delta 2)
- MPP3 (MAGUK p55 scaffold protein 3)
- ZP2 (zona pellucida glycoprotein 2)
- ZKSCAN4 (zinc finger with KRAB and SCAN domains 4)
- NSUN6 (NOP2/Sun RNA methyltransferase 6)
- APOA1 (apolipoprotein A1)
- ZNRF4 (zinc and ring finger 4)
- PPFIBP2 (PPFIB scaffold protein 2)
- LAMB4 (laminin subunit beta 4)
- OSM (oncostatin M)
- ZSCAN16 (zinc finger and SCAN domain containing 16)
- HUNK (hormonally up-regulated Neu-associated kinase)
- NPAS1 (neuronal PAS domain protein 1)
- PDE4DIP (phosphodiesterase 4D interacting protein)
- ZNF93 (zinc finger protein 93)
- ZNF132 (zinc finger protein 132)
- LOX (lysyl oxidase)
- ZYX (zyxin)
- PTMA (prothymosin alpha)
- NPR2 (natriuretic peptide receptor 2)
- ADARB1 (adenosine deaminase RNA specific B1)
- ARHGAP19 (Rho GTPase activating protein 19)
- NOX5 (NADPH oxidase 5)
- ITGA2B (integrin subunit alpha 2b)
- ZRSR2 (zinc finger CCCH-type, RNA binding motif and serine/arginine rich 2)
- HAX1 (HCLS1 associated protein X-1)
- CYP2R1 (cytochrome P450 family 2 subfamily R member 1)
- GPRASP3 (G protein-coupled receptor associated sorting protein family member 3)
- ATXN2L (ataxin 2 like)
- FAM234B (family with sequence similarity 234 member B)
- IER3IP1 (immediate early response 3 interacting protein 1)
- CCND2 (cyclin D2)
- SLC26A1 (solute carrier family 26 member 1)
- CALU (calumenin)
- MTMR7 (myotubularin related protein 7)
- ZPBP (zona pellucida binding protein)
- POLR1HASP (POLR1H antisense, pseudogene)
- OPRM1 (opioid receptor mu 1)
- TCF12 (transcription factor 12)
- CEP104 (centrosomal protein 104)
- ZNHIT3 (zinc finger HIT-type containing 3)
- MAP2K2 (mitogen-activated protein kinase kinase 2)
- ZZEF1 (zinc finger ZZ-type and EF-hand domain containing 1)
- NRP1 (neuropilin 1)
- HBB (hemoglobin subunit beta)
- ICA1 (islet cell autoantigen 1)
- WWC2 (WW and C2 domain containing 2)
- OLFML2B (olfactomedin like 2B)
- MRPL24 (mitochondrial ribosomal protein L24)
- KLK13 (kallikrein related peptidase 13)
- MEIS3P1 (Meis homeobox 3 pseudogene 1)
- HSPG2 (heparan sulfate proteoglycan 2)
- COCH (cochlin)
- PNOC (prepronociceptin)
- MTMR8 (myotubularin related protein 8)
- CLOCK (clock circadian regulator)
- ZNF839 (zinc finger protein 839)
- H2BC8 (H2B clustered histone 8)
- COX7C (cytochrome c oxidase subunit 7C)
- BBIP1 (BBSome interacting protein 1)

Down-regulated or lower (129):
SLC25A16, C11orf71, AKAP10, PPAT, FAM53C, SKIC2, RACK1, APOE, ITPR2, AMDHD2, STAT3, ADGRE5, ATP6V0C, TMCO1, CCL5, SMC1A, ICAM3, TRIM13, BCAT2, CPNE1, FAM53B, FAM163A, RAC2, BEX4, HEG1,
RAB3GAP1, CCHCR1, MNAT1, PRCP, JADE2, ESR1, ARHGAP28, CYLD, PARP1, MFSD1, CNOT4, CA12, GYS1, CREB1, METRN, SGCB, NOL3, HOOK1, HSD17B11, FGFR2, FOXG1, SMNDC1, APOC4, ACTB, AUP1,
ZNF586, EML3, RTN2, KLHL21, DHX9, LRP10, ALX3, GRB10, COMMD10, NOTCH1, BCL7B, AICDA, CR2, RNH1, GP2, ARID5B, CDC14B, BTG3, RHOV, HDAC6, BCR, ASGR2, DNAJC4, CASP1, USP14,
GABRB3, IKBKE, EHMT1, SORBS3, EGR1, BUB1, ASPHD1, SYPL1, EVA1B, KAT6A, RNF34, ATXN7L1, CLCA2, RTL10, AP3S2, TBP, ADH5, HFE, RECK, SCARB1, CEP85, PSMD2, FBXL12, GRM1, SPP1,
BECN1, RASGRF1, BTF3, JPT2, CALML5, INVS, ATP9A, CASP6, EPRS1, PTK2B, AOAH, SH3BP5, FRMD8, GEMIN8, LGI1, KIT, HIKESHI, DNAJB14, MSH6, BSPRY, YJU2, SQSTM1, ACO2, CROCC, BFAR,
CTNND1, CEP83, CACNB1, DUX1
